Organism: Homo sapiens
Source: Harmonizome dataset LINCS L1000 CMAP Signatures of Differentially Expressed Genes for Small Molecules
Set type: small molecule perturbation
Association: gene-small molecule associations by differential expression of gene following small molecule perturbation
Measurement: gene expression by L1000 assay

Increased expression (64):
- 1060P11.3
- ADAMTS1 (ADAM metallopeptidase with thrombospondin type 1 motif 1)
- ASNS (asparagine synthetase (glutamine-hydrolyzing))
- ASS1 (argininosuccinate synthase 1)
- ATF3 (activating transcription factor 3)
- C7 (complement C7)
- CA2 (carbonic anhydrase 2)
- CCN1 (cellular communication network factor 1)
- CDKN1A (cyclin dependent kinase inhibitor 1A)
- CHAC1 (ChaC glutathione specific gamma-glutamylcyclotransferase 1)
- CITED2 (Cbp/p300 interacting transactivator with ED-rich tail 2)
- CLIC5 (CLIC family member 5)
- CRYBG1 (crystallin beta-gamma domain containing 1)
- CTNNAL1 (catenin alpha like 1)
- DHRS2 (dehydrogenase/reductase 2)
- DKK1 (dickkopf Wnt signaling pathway inhibitor 1)
- EFEMP1 (EGF-like fibulin extracellular matrix protein 1)
- EGR1 (early growth response 1)
- F3 (coagulation factor III, tissue factor)
- GADD45A (growth arrest and DNA damage inducible alpha)
- GADD45B (growth arrest and DNA damage inducible beta)
- GARS1 (glycyl-tRNA synthetase 1)
- GDF15 (growth differentiation factor 15)
- H1-2 (H1.2 linker histone, cluster member)
- H2AC6 (H2A clustered histone 6)
- H2BC12 (H2B clustered histone 12)
- H2BC12L (H2B clustered histone 12 like)
- H2BC5 (H2B clustered histone 5)
- HP (haptoglobin)
- IFRD1 (interferon related developmental regulator 1)
- IL6 (interleukin 6)
- IRS2 (insulin receptor substrate 2)
- LHFPL6 (LHFPL tetraspan subfamily member 6)
- MAFF (MAF bZIP transcription factor F)
- MT1E (metallothionein 1E)
- MT1F (metallothionein 1F)
- MT1G (metallothionein 1G)
- MT1H (metallothionein 1H)
- MT1HL1 (metallothionein 1H like 1)
- MT1M (metallothionein 1M)
- MT1X (metallothionein 1X)
- NFE2 (nuclear factor, erythroid 2)
- NPY1R (neuropeptide Y receptor Y1)
- NR4A2 (nuclear receptor subfamily 4 group A member 2)
- NR4A3 (nuclear receptor subfamily 4 group A member 3)
- ODC1 (ornithine decarboxylase 1)
- OSBPL3 (oxysterol binding protein like 3)
- PLAC8 (placenta associated 8)
- PMAIP1 (phorbol-12-myristate-13-acetate-induced protein 1)
- PPP1R15A (protein phosphatase 1 regulatory subunit 15A)
- PRKAR2B (protein kinase cAMP-dependent type II regulatory subunit beta)
- PROM1 (prominin 1)
- PTX3 (pentraxin 3)
- RARRES1 (retinoic acid receptor responder 1)
- RGS1 (regulator of G protein signaling 1)
- RGS10 (regulator of G protein signaling 10)
- RPP38 (ribonuclease P/MRP subunit p38)
- SESN1 (sestrin 1)
- SLC2A5 (solute carrier family 2 member 5)
- SLPI (secretory leukocyte peptidase inhibitor)
- TFRC (transferrin receptor)
- TIGAR (TP53 induced glycolysis regulatory phosphatase)
- WT1 (WT1 transcription factor)
- ZNF331 (zinc finger protein 331)

Decreased expression (68):
- VCAN (versican)
- TM4SF1 (transmembrane 4 L six family member 1)
- KCNJ15 (potassium inwardly rectifying channel subfamily J member 15)
- IVL (involucrin)
- SYNM (synemin)
- NFATC3 (nuclear factor of activated T cells 3)
- UBE2C (ubiquitin conjugating enzyme E2 C)
- TCN1 (transcobalamin 1)
- PLCB3 (phospholipase C beta 3)
- SERPINB3 (serpin family B member 3)
- TOP2A (DNA topoisomerase II alpha)
- FABP7 (fatty acid binding protein 7)
- PGM1 (phosphoglucomutase 1)
- AKR1B10 (aldo-keto reductase family 1 member B10)
- S100A11 (S100 calcium binding protein A11)
- CDK1 (cyclin dependent kinase 1)
- SCGB1A1 (secretoglobin family 1A member 1)
- CD24 (CD24 molecule)
- RNASE1 (ribonuclease A family member 1, pancreatic)
- CCNF (cyclin F)
- ANO1 (anoctamin 1)
- COL1A2 (collagen type I alpha 2 chain)
- IFI6 (interferon alpha inducible protein 6)
- FUCA1 (alpha-L-fucosidase 1)
- QPCT (glutaminyl-peptide cyclotransferase)
- ABHD2 (abhydrolase domain containing 2, acylglycerol lipase)
- KRT7 (keratin 7)
- WWTR1 (WW domain containing transcription regulator 1)
- UBE2A (ubiquitin conjugating enzyme E2 A)
- HPGD (15-hydroxyprostaglandin dehydrogenase)
- TUBB4B (tubulin beta 4B class IVb)
- ATXN1 (ataxin 1)
- SRPX (sushi repeat containing protein X-linked)
- ID4 (inhibitor of DNA binding 4)
- CRIP2 (cysteine rich protein 2)
- ATP1B1 (ATPase Na+/K+ transporting subunit beta 1)
- GSN (gelsolin)
- COL3A1 (collagen type III alpha 1 chain)
- LAPTM4B (lysosomal protein transmembrane 4 beta)
- CD59 (CD59 molecule (CD59 blood group))
- LYPLA1 (lysophospholipase 1)
- MAF (MAF bZIP transcription factor)
- RHOBTB1 (Rho related BTB domain containing 1)
- DDX17 (DEAD-box helicase 17)
- FAM3C (FAM3 metabolism regulating signaling molecule C)
- CKAP4 (cytoskeleton associated protein 4)
- SMARCA1 (SNF2 related chromatin remodeling ATPase 1)
- BTBD3 (BTB domain containing 3)
- HMGA2 (high mobility group AT-hook 2)
- ERBB3 (erb-b2 receptor tyrosine kinase 3)
- ADGRE5 (adhesion G protein-coupled receptor E5)
- PERP (p53 apoptosis effector related to PMP22)
- FGFR3 (fibroblast growth factor receptor 3)
- ARID4B (AT-rich interaction domain 4B)
- AQP3 (aquaporin 3 (Gill blood group))
- NAV2 (neuron navigator 2)
- KDM5B (lysine demethylase 5B)
- FCGRT (Fc gamma receptor and transporter)
- PRKDC (protein kinase, DNA-activated, catalytic subunit)
- ALDH1A1 (aldehyde dehydrogenase 1 family member A1)
- TGFBI (transforming growth factor beta induced)
- IGFBP7 (insulin like growth factor binding protein 7)
- AHR (aryl hydrocarbon receptor)
- MARCKSL1 (MARCKS like 1)
- ANK3 (ankyrin 3)
- RNF128 (ring finger protein 128)
- AGA (aspartylglucosaminidase)
- MAP7 (microtubule associated protein 7)

Set: BRD-K90382497_GW-843682X_A375_24_h_0.37_um
